# LJP005 BT20 24H-erlotinib-10

Organism: Homo sapiens
Source: Enrichr library LINCS L1000 Chem Pert
Set type: genes differentially expressed after treatment with a drug or compound
Resource: https://clue.io/

Up-regulated or higher (28):
- ABHD4 (abhydrolase domain containing 4, N-acyl phospholipase B)
- ADD3 (adducin 3)
- APOD (apolipoprotein D)
- BST2 (bone marrow stromal cell antigen 2)
- CEMIP (cell migration inducing hyaluronidase 1)
- CES1 (carboxylesterase 1)
- CFB (complement factor B)
- CYP4B1 (cytochrome P450 family 4 subfamily B member 1)
- ELF3 (E74 like ETS transcription factor 3)
- FBLN1 (fibulin 1)
- FXYD3 (FXYD domain containing ion transport regulator 3)
- GLUL (glutamate-ammonia ligase)
- GSDMB (gasdermin B)
- H2AC6 (H2A clustered histone 6)
- HMOX1 (heme oxygenase 1)
- LCN2 (lipocalin 2)
- LPL (lipoprotein lipase)
- MAPKAPK5 (MAPK activated protein kinase 5)
- ME1 (malic enzyme 1)
- NDFIP1 (Nedd4 family interacting protein 1)
- PLAAT4 (phospholipase A and acyltransferase 4)
- RGCC (regulator of cell cycle)
- SERPINF1 (serpin family F member 1)
- SLC15A2 (solute carrier family 15 member 2)
- TMT1A (thiol methyltransferase 1A)
- TOB1 (transducer of ERBB2, 1)
- TSC22D3 (TSC22 domain family member 3)
- TXNIP (thioredoxin interacting protein)

Down-regulated or lower (24):
- IGF1R (insulin like growth factor 1 receptor)
- SERPINE2 (serpin family E member 2)
- CDK4 (cyclin dependent kinase 4)
- PFKP (phosphofructokinase, platelet)
- RFTN1 (raftlin, lipid raft linker 1)
- IER3 (immediate early response 3)
- CTNNAL1 (catenin alpha like 1)
- PIP4K2C (phosphatidylinositol-5-phosphate 4-kinase type 2 gamma)
- UBE2S (ubiquitin conjugating enzyme E2 S)
- MICAL2 (microtubule associated monooxygenase, calponin and LIM domain containing 2)
- MAP1B (microtubule associated protein 1B)
- CCN1 (cellular communication network factor 1)
- AREG (amphiregulin)
- TIMM13 (translocase of inner mitochondrial membrane 13)
- KRT6B (keratin 6B)
- PLAUR (plasminogen activator, urokinase receptor)
- DDX10 (DEAD-box helicase 10)
- CHGB (chromogranin B)
- PRAME (PRAME nuclear receptor transcriptional regulator)
- NTRK2 (neurotrophic receptor tyrosine kinase 2)
- MRPL12 (mitochondrial ribosomal protein L12)
- MYBL1 (MYB proto-oncogene like 1)
- PHLDA2 (pleckstrin homology like domain family A member 2)
- MEF2C (myocyte enhancer factor 2C)
